Fenofibrate_NCI-H2030
Homo sapiens, Harmonizome dataset Tahoe Therapeutics Tahoe 100M Perturbation Atlas

Fenofibrate perturbation in NCI-H2030 cell line (Tahoe Therapeutics)

Set type: drug perturbation
Association: gene-drug perturbation associations by differential expression of gene following drug perturbation
Measurement: gene expression by RNA-seq

Increased expression (100):
- TXNRD1 (thioredoxin reductase 1)
- GRAMD1B (GRAM domain containing 1B)
- HSP90AB1 (heat shock protein 90 alpha family class B member 1)
- HSP90AA1 (heat shock protein 90 alpha family class A member 1)
- FTH1 (ferritin heavy chain 1)
- PM20D1 (peptidase M20 domain containing 1)
- PABPC1 (poly(A) binding protein cytoplasmic 1)
- TOP2A (DNA topoisomerase II alpha)
- RTN4 (reticulon 4)
- EEF1A1 (eukaryotic translation elongation factor 1 alpha 1)
- TPM3 (tropomyosin 3)
- TFPI2 (tissue factor pathway inhibitor 2)
- NAMPT (nicotinamide phosphoribosyltransferase)
- PDIA6 (protein disulfide isomerase family A member 6)
- USP3 (ubiquitin specific peptidase 3)
- FGB (fibrinogen beta chain)
- CCNL1 (cyclin L1)
- ZNF292 (zinc finger protein 292)
- RPL3 (ribosomal protein L3)
- SYNCRIP (synaptotagmin binding cytoplasmic RNA interacting protein)
- WDR43 (WD repeat domain 43)
- ITGB1 (integrin subunit beta 1)
- HSPA8 (heat shock protein family A (Hsp70) member 8)
- PPP3CA (protein phosphatase 3 catalytic subunit alpha)
- EEF2 (eukaryotic translation elongation factor 2)
- SEMA3C (semaphorin 3C)
- SPTBN1 (spectrin beta, non-erythrocytic 1)
- PSMD14 (proteasome 26S subunit, non-ATPase 14)
- SLC2A3 (solute carrier family 2 member 3)
- YBX1 (Y-box binding protein 1)
- FXR1 (FMR1 autosomal homolog 1)
- NUP58 (nucleoporin 58)
- CYRIB (CYFIP related Rac1 interactor B)
- NPM1 (nucleophosmin 1)
- HNRNPU (heterogeneous nuclear ribonucleoprotein U)
- NQO1 (NAD(P)H quinone dehydrogenase 1)
- RPL4 (ribosomal protein L4)
- ANLN (anillin, actin binding protein)
- KHDC4 (KH domain containing 4, pre-mRNA splicing factor)
- CSDE1 (cold shock domain containing E1)
- CHN1 (chimerin 1)
- EIF4A1 (eukaryotic translation initiation factor 4A1)
- SLC38A2 (solute carrier family 38 member 2)
- OLA1 (Obg like ATPase 1)
- RAD21 (RAD21 cohesin complex component)
- YBX3 (Y-box binding protein 3)
- PPP2R2A (protein phosphatase 2 regulatory subunit Balpha)
- LANCL1 (LanC like glutathione S-transferase 1)
- MKI67 (marker of proliferation Ki-67)
- POTEF (POTE ankyrin domain family member F)
- ARL5B (ARF like GTPase 5B)
- ADAM17 (ADAM metallopeptidase domain 17)
- KMT2E (lysine methyltransferase 2E (inactive))
- TPD52 (tumor protein D52)
- DHX15 (DEAH-box helicase 15)
- PRKDC (protein kinase, DNA-activated, catalytic subunit)
- PFDN2 (prefoldin subunit 2)
- ADAM9 (ADAM metallopeptidase domain 9)
- BCLAF1 (BCL2 associated transcription factor 1)
- CENPF (centromere protein F)
- RPS4Y1 (ribosomal protein S4 Y-linked 1)
- KIF23 (kinesin family member 23)
- RBM39 (RNA binding motif protein 39)
- WBP11 (WW domain binding protein 11)
- HIF1A (hypoxia inducible factor 1 subunit alpha)
- AP2B1 (adaptor related protein complex 2 subunit beta 1)
- DLGAP5 (DLG associated protein 5)
- YME1L1 (YME1 like 1 ATPase)
- HSPA5 (heat shock protein family A (Hsp70) member 5)
- HDGF (heparin binding growth factor)
- ARHGEF12 (Rho guanine nucleotide exchange factor 12)
- XRCC6 (X-ray repair cross complementing 6)
- RNF145 (ring finger protein 145)
- FGG (fibrinogen gamma chain)
- MTMR3 (myotubularin related protein 3)
- FAM168A (family with sequence similarity 168 member A)
- TPX2 (TPX2 microtubule nucleation factor)
- CALR (calreticulin)
- TAGLN2 (transgelin 2)
- BIRC2 (baculoviral IAP repeat containing 2)
- QKI (QKI, KH domain containing RNA binding)
- ENAH (ENAH actin regulator)
- PFN1 (profilin 1)
- SIN3A (SIN3 transcription regulator family member A)
- CAPZA2 (capping actin protein of muscle Z-line subunit alpha 2)
- PDIA3 (protein disulfide isomerase family A member 3)
- TMEM123 (transmembrane protein 123)
- KCMF1 (potassium channel modulatory factor 1)
- YWHAZ (tyrosine 3-monooxygenase/tryptophan 5-monooxygenase activation protein zeta)
- ETS1 (ETS proto-oncogene 1, transcription factor)
- PCBP2 (poly(rC) binding protein 2)
- RHEB (Ras homolog, mTORC1 binding)
- HNRNPM (heterogeneous nuclear ribonucleoprotein M)
- LUC7L2 (LUC7 like 2, pre-mRNA splicing factor)
- JAK1 (Janus kinase 1)
- EEF1G (eukaryotic translation elongation factor 1 gamma)
- MATR3 (matrin 3)
- TRA2B (transformer 2 beta homolog)
- PNN (pinin, desmosome associated protein)
- MORF4L1 (mortality factor 4 like 1)

Decreased expression (100):
- PDE4D (phosphodiesterase 4D)
- GAPDH (glyceraldehyde-3-phosphate dehydrogenase)
- PITPNC1 (phosphatidylinositol transfer protein cytoplasmic 1)
- THSD4 (thrombospondin type 1 domain containing 4)
- MT2A (metallothionein 2A)
- SAMD4A (sterile alpha motif domain containing 4A)
- ACTG1 (actin gamma 1)
- ROBO2 (roundabout guidance receptor 2)
- CMIP (c-Maf inducing protein)
- VIM (vimentin)
- IER3 (immediate early response 3)
- DOCK4 (dedicator of cytokinesis 4)
- TPT1 (tumor protein, translationally-controlled 1)
- FMNL2 (formin like 2)
- SHANK2 (SH3 and multiple ankyrin repeat domains 2)
- IGFBP3 (insulin like growth factor binding protein 3)
- EGFR (epidermal growth factor receptor)
- TRIO (trio Rho guanine nucleotide exchange factor)
- FLNB (filamin B)
- AGAP1 (ArfGAP with GTPase domain, ankyrin repeat and PH domain 1)
- FNDC3B (fibronectin type III domain containing 3B)
- EXT1 (exostosin glycosyltransferase 1)
- KCNMA1 (potassium calcium-activated channel subfamily M alpha 1)
- CAVIN1 (caveolae associated protein 1)
- MAML3 (mastermind like transcriptional coactivator 3)
- BASP1 (brain abundant membrane attached signal protein 1)
- ZSWIM6 (zinc finger SWIM-type containing 6)
- SMOC1 (SPARC related modular calcium binding 1)
- ARHGAP26 (Rho GTPase activating protein 26)
- GLIS3 (GLIS family zinc finger 3)
- ERO1A (endoplasmic reticulum oxidoreductase 1 alpha)
- PYGL (glycogen phosphorylase L)
- MYO1E (myosin IE)
- NFAT5 (nuclear factor of activated T cells 5)
- GBE1 (1,4-alpha-glucan branching enzyme 1)
- ARIH1 (ariadne RBR E3 ubiquitin protein ligase 1)
- DOCK5 (dedicator of cytokinesis 5)
- INTS6 (integrator complex subunit 6)
- ATXN1 (ataxin 1)
- PTPRM (protein tyrosine phosphatase receptor type M)
- PARD3 (par-3 family cell polarity regulator)
- IMMP2L (inner mitochondrial membrane peptidase subunit 2)
- NEBL (nebulette)
- NDRG1 (N-myc downstream regulated 1)
- RPL35A (ribosomal protein L35a)
- HERC4 (HECT and RLD domain containing E3 ubiquitin protein ligase 4)
- NEDD4L (NEDD4 like E3 ubiquitin protein ligase)
- SERPINE2 (serpin family E member 2)
- DST (dystonin)
- RPS29 (ribosomal protein S29)
- RPS8 (ribosomal protein S8)
- UBASH3B (ubiquitin associated and SH3 domain containing B)
- SIPA1L1 (signal induced proliferation associated 1 like 1)
- PLOD2 (procollagen-lysine,2-oxoglutarate 5-dioxygenase 2)
- ZBTB20 (zinc finger and BTB domain containing 20)
- NEGR1 (neuronal growth regulator 1)
- HLA-B (major histocompatibility complex, class I, B)
- IGF2 (insulin like growth factor 2)
- CALM1 (calmodulin 1)
- RAB7A (RAB7A, member RAS oncogene family)
- EHBP1 (EH domain binding protein 1)
- RAD51B (RAD51 paralog B)
- EPAS1 (endothelial PAS domain protein 1)
- RPL31 (ribosomal protein L31)
- CTBP2 (C-terminal binding protein 2)
- NF1 (neurofibromin 1)
- CUX1 (cut like homeobox 1)
- PTPRJ (protein tyrosine phosphatase receptor type J)
- RPL37A (ribosomal protein L37a)
- PTMA (prothymosin alpha)
- EFNA5 (ephrin A5)
- NUMB (NUMB endocytic adaptor protein)
- S100A10 (S100 calcium binding protein A10)
- EIF1 (eukaryotic translation initiation factor 1)
- PHLDB2 (pleckstrin homology like domain family B member 2)
- HMGA2 (high mobility group AT-hook 2)
- RPS27A (ribosomal protein S27a)
- SLC35F3 (solute carrier family 35 member F3)
- RBMS3 (RNA binding motif single stranded interacting protein 3)
- COXFA4L3 (cytochrome c oxidase associated subunit FA4L3)
- PCNX4 (pecanex 4)
- VPS13B (vacuolar protein sorting 13 homolog B)
- CAMK1D (calcium/calmodulin dependent protein kinase ID)
- NLK (nemo like kinase)
- SNX14 (sorting nexin 14)
- ARHGEF28 (Rho guanine nucleotide exchange factor 28)
- VCL (vinculin)
- DHRSX (dehydrogenase/reductase X-linked)
- ZMYND8 (zinc finger MYND-type containing 8)
- AHNAK (AHNAK nucleoprotein)
- TTC28 (tetratricopeptide repeat domain 28)
- NHS (NHS actin remodeling regulator)
- SLC25A37 (solute carrier family 25 member 37)
- CDK13 (cyclin dependent kinase 13)
- MTHFD1L (methylenetetrahydrofolate dehydrogenase (NADP+ dependent) 1 like)
- ABL2 (ABL proto-oncogene 2, non-receptor tyrosine kinase)
- ZC3HAV1 (zinc finger CCCH-type containing, antiviral 1)
- ASAP2 (ArfGAP with SH3 domain, ankyrin repeat and PH domain 2)
- LOXL2 (lysyl oxidase like 2)
- KYNU (kynureninase)
